# Chidamide Used Mm Primary GSE156501 1

Organism: Homo sapiens
Source: Enrichr library RNAseq Automatic GEO Signatures Human
Set type: genes differentially expressed between conditions of a GEO RNA-seq study

Up-regulated or higher (250):
A2M, ABCA7, AC002400.1, AC011380.8, ACTG1P17, ACVRL1, ADAMTSL4, ADGRE4P, AL513122.1, ALOX12P2, ANPEP, ARHGEF17, ARHGEF40, ASAP1, ATG16L2, ATN1, ATP10B, ATP2A3, ATP5PDP4, ATP8B1, B4GALT1, BCL3, BEAN1, BMF, BTBD19,
C5AR2, CAMTA2, CARD14, CATIP, CAVIN1, CBL, CCL18, CCL23, CCL24, CCL7, CCM2L, CD209, CD86, CDCP1, CDH5, CEBPB, CES1, CIC, CICP14, CICP27, CLMN, CMIP, CRTC1, CSPG4P11, CTD-2522E6.4,
CTNND1, CXCL6, CYP1A1, CYP2S1, DHRS3, DLG4, DNAH2, DNASE2, DOK2, DPRXP4, DUOX1, EMP2, ENO3, EP400, ERVW-1, FBLN1, FBXL9P, FCER2, FCGR2C, FP325331.1, FPR3, GAA, GAB2, GABRR2, GAPDHP14,
GATAD2B, GOLGA6L4, GPX3, GRIN2C, HAUS1P1, HIVEP3, HLA-DPB2, HMGN2P46, HMOX1, HRH2, HRNR, IFNK, IGF2R, IL24, IMPDH1P10, INMT, INSYN2B, IQCN, IQSEC1, IQSEC2, ITGA7, ITGAX, ITGB4, KCNIP2, KCNK3,
KCNMB1, KCNN4, KIAA1614, KMT2D, KRT17P8, KRT18P57, L1CAM, LAMB2, LAMB3, LDHD, LILRB2, LINC03040, LLNLR-271C9.1, LRP1, MAFB, MAP1S, MEIS3, MIDN, MMP2, MMP7, MOB3B, MPP4, MS4A14, MTCYBP23, MTMR11,
MTND5P32, MYO1C, MYO1G, MYORG, NAPSA, NAPSB, NAV1, NBPF2P, NBPF9, NCOR2, NECTIN2, NEK6, NEU4, NHSL3, NID1, NPIPB4, NPM1P29, NRXN2, NTSR1, PAMR1, PAPLN, PDE1B, PDLIM7, PECAM1, PFKFB3,
PGS1, PHF21A, PHLDB1, PIPOX, PLAGL2, PLBD2, PLCB3, PLEKHG2, PLEKHG6, PNKD, POLR2A, POU2F2, PPARD, PTGES, PZP, RARA, RASEF, RIN3, RNF43, RP11-106M3.2, RP11-206L10.2, RP11-216N14.7, RP11-231C14.4, RP11-231C14.6, RP11-274B21.1,
RP11-274B21.2, RP11-2C24.9, RP11-308D16.2, RP11-384K6.6, RP11-391L3.5, RP11-43D4.2, RP11-46A10.6, RP11-470B22.1, RP11-47G11.2, RP11-626A5.2, RP11-668G10.2, RP11-680G24.4, RP11-726G1.1, RP11-848G14.5, RP11-974F13.5, RP3-449O17.1, RP5-850E9.3, RPL3P6, RPL7AP64, RRAS, RREB1, RTL5, RTN2, RUNX1, S100A4,
SAMD4B, SCAMP4, SCNN1A, SDCBPP1, SDS, SESN2, SGSH, SH2D3A, SIGLEC11, SKI, SLC12A8, SLC22A1, SLC2A3P2, SLC68A1, SLC6A20, SLC9A1, SNX21, SPDYE6, SPP2, SPRED3, SRRM2, SYN1, SYT17, TBL1X, TBXAS1,
TGM2, THBS1, TIMP1, TLE3, TNFSF9, TNRC18P1, TPCN1, TPP1, UCP2, VEGFA, VPS37C, WSCD1, XCR1, XYLT1, ZFP36L1, ZFP92, ZMIZ1, ZMIZ2, ZMYND15, ZNF219, ZNF385A, ZNF442, ZNF580, ZNF592, ZSWIM4

Down-regulated or lower (250):
FAM76B, CETN2, LARP7, ISCA1, AIMP1, METAP2, HACD2, ZNF57, BRIX1, NSA2, ACTL6A, GOLGA5, RLF, ATG5, BBX, HSPA9, DYNC1I2, RPL23AP7, TXLNG, DNAJC2, RPGR, THOC1, ZCCHC10, PPIG, TGDS,
LTV1, DDX18, HSPA14, ACTR6, CEBPZ, NCBP2, SIKE1, AGGF1, RNF6, UTP23, DNAJA1, DHX40, CASP8AP2, SCP2, USPL1, SVIP, NOL10, FBXL3, BRCC3, ZC3H15, MATR3, KIAA1143, ACBD5, HMGB1, RFC1,
DHX15, UTP14C, MRPL32, POLR1F, U2SURP, PRPF40A, CIRSR, SDAD1, ABHD10, CD46, HTATSF1, EXOSC9, LMBRD2, RP11-673C5.1, DLAT, ASNSD1, SMN1, GABPA, SLU7, TTF1, GNL2, DHX9, INTS13, ZBTB33, UTP15,
YOD1, BCCIP, ZNF525, MTREX, GTF2H1, UBA2, INTS2, TYW3, SF3B1, C2orf69, RNMT, SGTB, KIF5B, EPRS1, THOC2, CCDC43, TSN, TMEM123, ZNF845, MTRF1, DDX1, MSH2, PIGK, FASTKD2, RLIG1,
MTIF2, SMARCA5, WBP4, ANKRD49, INTS8, ZNF468, GTF3C3, AQR, ING3, NUDT21, SCYL2, CMTR2, ZNF92, ZNF271P, GCLM, RIOK2, WDR36, KLHL8, USO1, NOL8, CCDC59, ZNF430, LIN9, TOP2B, SLK,
BTBD1, AP1AR, EIF2A, IPO7, CRNKL1, MAP3K7, PUM3, DNM1L, MORC3, LIN7C, API5, HSPH1, CTR9, CDC5L, LY75, MPP7, NOL11, TAX1BP1, RANBP6, ALKBH8, DNAJA2, GPBP1, PCGF5, TWF1, RBIS,
ABCE1, IVNS1ABP, TRMT10C, NUDCD1, SUPT16H, PRPS2, ZNF24, RECQL, BDP1, CSE1L, SMARCE1, ZUP1, PTAR1, ESF1, ZNF33B, WDR75, WDR43, TPR, AHCTF1, RSRC2, SNX4, NFYB, ZNF613, PPWD1, BNIP3L,
PUS3, TOMM70, SSB, MYNN, RAD17, RB1CC1, TMF1, UFM1, ZNF33A, RBL1, PDIK1L, EIF2S1, NOC3L, NKAPD1, ARL5B, IWS1, MPHOSPH10, ORC3, ANKRD1, ABCD3, ZNF146, GTPBP4, APPL1, TRUB1, TFAM,
SKIC3, PGM2L1, PLRG1, CEP20, GTF2H3, STYX, SMC3, IQCB1, ATR, CCNG1, OPA1, ZNF558, SMARCAD1, DDX21, IDH3A, PRELID3B, ARID4B, GOPC, LRPPRC, SUCLA2, PRPF18, RNF138, DPH3, FOXN2, CHUK,
GNL3, MINDY2, CCT8, ACADM, LEO1, RPF1, RASGRP3, ASCC3, NEDD1, C5orf15, MRPS35, IFT74, TTC14, MAK16, VPS50, OBI1, TOPORS, ZHX1, CEP57, SLF2, BCLAF1, SRFBP1, ATP11C, UFL1, ZNF322

Study: GSE156501
